A549 MOTESANIB DIPHOSPHATE 10UM 24H
Homo sapiens, Enrichr library Sciplex Drug Perturbation Signatures 2025

Set type: genes differentially expressed after treatment with a drug or compound
Resource: https://jaspar.elixir.no/

Up-regulated or higher (500):
XRCC5, PSMA3, TUBGCP2, RPLP2, CLEC16A, STAG2, CALU, RACK1, KRT8, CAPNS1, FKBP10, FOCAD, UBE2R2, ANKRD30BL, SPTBN1, TSPAN14, G6PC3, CENPK, PHIP, AGPS, ATAD5, CYB5B, MTPN, MED14, RILPL1,
KPNB1, LONP1, AHCYL1, ADIPOR2, ACTG1, DNMBP, ILF3, MUC5AC, NPAS2, RPS6KA5, SMC4, LMAN2, GPS2, ZZEF1, ADAM15, BDNF, ENTPD6, AHCTF1, SEMA3A, DNM3, KRT7, CYP1B1, TMED3, TUBB, EIF5AL1,
ITGB4, PTMS, RBBP6, ARHGAP11B, PPP6R3, RORA, ST3GAL5, ELOVL6, DAG1, MAP2K1, NAP1L1, NIPA1, BTN3A3, GLI2, CCDC18, PDE7B, METTL5, LRPAP1, HADHA, ADGRG6, USP54, UBXN7, HSD17B12, WDR73, PPP1R12A,
TMEM223, LIN52, UBA6, GNAS, SLC35B4, CEMIP2, BMPR2, STK32B, BRI3BP, TKT, RAP1GAP, SACK1H, ZNF367, TAF1D, GPS1, BUB1, RPL4, RTF2, CCNI, GTF3C4, TIMM17A, PRNP, MLLT3, CRADD, HECTD1,
RSF1, KMT2A, DCBLD2, MAML3, POTEF, NTPCR, CEP126, ANKRD13D, RABGAP1L, NCOR1, NPM1, CAPN2, NFIB, SLC2A1, PIAS1, NQO1, SLC7A11, UBC, PFN1, CEMIP, KNTC1, BRIP1, CDK6, LPIN1, ZMYND8,
MAP1B, THOC2, CYP3A5, ALDH2, KRT18, ATP2B1, ABTB3, EMC7, NRG1, MPZL1, KTN1, FXYD5, EML4, ALDH3A1, GHITM, TMEM131, CUEDC1, TMEM120B, NHSL1, KIF18B, CLSTN1, KMT2D, MICU1, KMT2E, ENO1,
FLNA, MPZ, STIP1, TUBA1B, LYPLAL1, DHRS3, SON, CEP78, SARS2, HPGD, TGOLN2, U2SURP, PRKAR1A, KCTD1, DTL, PRKDC, RBL1, PHLDA1, THRAP3, CCT7, KIF5B, AQP3, RPL35A, FTSJ3, ARPP19,
TNFRSF10A, TSPAN4, RAP1GDS1, GALK1, SOCS4, LMNB1, PSMD8, CLIC1, CYP24A1, CANX, NSF, YTHDF1, SNX5, TMEM168, DDX24, FAM193A, ITGA3, QKI, ATP5F1B, NCOA3, ZEB1, CENPB, FAM89A, VCL, VPS72,
WWP1, RPL30, SGCD, SPATS2, TGFB1, LDLRAD3, PYGL, RANBP9, RGS3, SMAD3, KLF12, UIMC1, COL18A1, DIAPH1, MYADM, NUP98, PBX1, TOM1L1, GTF3C1, TBX3, TBXAS1, CREB1, CTNNB1, NRIP1, PLCH1,
MORC4, ACBD6, IPMK, PTP4A2, KIF4A, SLC38A9, CEP170, TMF1, PLIN3, AUTS2, UBASH3B, LRCH1, LPCAT3, ASXL2, SIDT1, DNA2, RPL32, MED13, PRPF40A, HSPH1, RRBP1, FTH1, PIGB, RNGTT, IGF2BP1,
SLC12A2, NSRP1, CARHSP1, CCT2, GOLM2, SCARB2, GABRA5, ASPH, CASP8AP2, KRIT1, PAPOLA, CD63, SBF2, HELZ, TJP1, ATP11A, PCED1B, PCYT1A, RPS19, HMGA2, LRP11, PIR, CD164, RFLNB, FOXRED2,
YWHAE, TBCD, CENPP, WDR43, SLCO3A1, ITGB5, CD81, TNFRSF21, STXBP4, EREG, GNB1, HDAC8, IWS1, DDIT4, SLC2A6, CHCHD2, CNOT1, NRCAM, UNC13A, CSNK1A1, NKAIN3, MDH2, KRT81, LRP5, PROCR,
AKR1C3, IKBKB, CARS1, COPA, SLC38A1, FADS2, SNX17, UNKL, UBE2H, PDCD11, GAPDH, LPP, PRAG1, SNRPD3, PIBF1, COPB1, ACTN1, TMBIM6, TCF12, SYNGR2, MARK2, PPT1, LNX2, PHF3, CCDC88A,
MAP9, RAD51B, TRAP1, TYW1B, DSTN, MAPK1, H4C3, THSD4, HUWE1, SLIT3, ZC3HAV1, FAF1, NAP1L4, LDHB, SDF4, S100A6, PES1, ITGB1, ETV6, APRT, PHB2, GTF2A2, ZFR, BBX, FLNB,
CTSB, SET, ACSL3, CD320, FKBP3, DSPP, RPL37, MSRB3, CEP128, CDC37, KRT19, ZFAND5, PKM, AAGAB, ATAD2, CUL3, SCAPER, NARS2, RAI14, CMC1, NCAPD2, AARS1, EFNA5, PRMT1, USP25,
ITFG1, SLF2, CEACAM6, TACC1, AKR1B10, MKI67, PRKCE, S100A10, HMGA1, PRTFDC1, LDHA, SLC25A5, BAZ2A, ZNF142, ACOX1, TPST1, PCNX1, SMC6, TOP2A, ARPC5L, CEP135, YME1L1, SUMO2, TMTC2, ANKRD11,
PSMD14, DNAJC7, DHX15, PLEC, EIF2A, FUS, RNF111, RPL31, ARHGEF1, CALM1, BDP1, S100A4, MINK1, MARCKS, RPS23, SLC9A7, COA1, PRKAR2A, PSMD2, PDZD8, COX8A, UBE2M, ARHGAP26, CAV2, B4GALT5,
SSB, SPTLC1, TPX2, ZC3H4, TUFM, LTO1, GNL3, ZC3H3, CUL4B, MED13L, ICE2, WNT7B, DCUN1D4, CEP350, MRPL41, TSEN2, EIF3H, DPYD, HIPK2, GLG1, ATP5F1A, CALR, DTX2, EIF4G1, TAF3,
RNASEH1, FN1, ARL4C, S100A11, LRIF1, CENPE, HSP90AA1, ULK4, IGFBP4, PWP1, SERTAD2, UBL4A, LRBA, TOMM70, FANCA, NPRL3, TPI1, PPP2R5E, LASP1, ROBO1, PA2G4, GALNT10, IGSF11, SLFN5, TMSB10,
PRR11, TOPBP1, RTN3, WAPL, PFKP, HSPA4, SKAP2, COL5A2, CHCHD3, RPS6KC1, RNPS1, CTDSPL, TOMM20, CELF1, CKAP5, NPTN, PSMC4, RPL15, CAV1, NIPSNAP2, EPN2, CAND1, PDLIM5, DST, CLPTM1

Down-regulated or lower (499):
AAK1, ABCC1, ABCC2, ABCC3, ABCC4, ABHD12, ABHD3, ABTB2, ADGRA3, AFF1, AFF4, AGAP1, AGFG1, AHI1, AHNAK, AK1, AKAP13, AKAP8L, AKR1C1, AKT3, ALDH1A1, ALDH3B1, ANK3, ANKRD17, ANKRD27,
ANO10, ANXA4, ANXA7, AP1G1, AP4E1, APP, AREG, ARF4, ARHGAP24, ARHGAP42, ARHGAP5, ARID1A, ARID1B, ARIH1, ARL15, ARRB1, ASAH1, ASAP1, ASAP2, ASCC3, ATG7, ATOSA, ATP6V0E1, ATXN1, ATXN2,
ATXN3, AVL9, AZIN1, B4GALT1, BABAM2, BAG1, BASP1, BAZ2B, BCAS1, BCAS3, BCL2L1, BICDL1, BIRC6, BLTP2, BLTP3A, BMPR1B, BORCS5, C1RL, C2CD5, C5AR1, CA12, CACNA1D, CAMK1D, CAMK2D, CAMKMT,
CAMTA1, CAPZB, CARMIL1, CCDC91, CD38, CD55, CDC42SE2, CEP112, CHML, CHORDC1, CLCN4, CLIP2, CLU, CMTM4, CNKSR3, CNNM1, CNOT4, CNOT9, CNTN1, COG5, COL4A5, COMMD10, CP, CPLANE1, CPPED1,
CREBBP, CRIM1, CSGALNACT1, CST1, CST3, CSTPP1, CTBP2, CTCF, CTTN, CYRIB, CYSTM1, DENND4A, DENND5A, DIAPH2, DNAH14, DNAJC22, DNM1, DOCK1, DOCK5, DPY19L1, DPYSL2, DSCAML1, DTNB, DUSP16, DUSP4,
DYNC1H1, ECPAS, EIF2AK3, EIF3E, EIF4G3, ELL2, ELMO1, ELP3, EPB41L4A, EPHX1, EPS8, ERC1, ERC2, ERRFI1, ETS2, EVA1C, EXOC6, EXOC6B, EZR, FAF2, FAM107B, FAM168B, FAM222B, FBXL17, FBXL2,
FBXL20, FBXO11, FDFT1, FGA, FGB, FGD6, FGG, FHIT, FIGN, FNBP4, FNDC3A, FNDC3B, FOSB, FOSL1, FOXP1, FTL, FTO, GAB2, GARRE1, GBE1, GCNT2, GFPT1, GLIS3, GMDS, GNAL,
GNB5, GOLGA3, GOLGA4, GOLGB1, GOLPH3, GPATCH8, GPC6, GPCPD1, GPRC5A, GPRIN3, GPX2, GRAMD1B, GRK3, GSPT1, GTF2F1, GTF2IRD1, GULP1, HDLBP, HEATR5A, HERC2, HERC4, HGD, HIF1A, HIP1, HM13,
HMGCS1, HNRNPC, HP1BP3, HS2ST1, IDE, IGF1R, IL18, ILKAP, IP6K2, IPO7, IQCJ-SCHIP1, IRS2, ITCH, JMJD1C, KANSL1, KDM6A, KHDC4, KIAA0319L, KIAA1671, KLF6, KLHL20, KRCC1, KYNU, LARP1, LARP4,
LGR4, LIMCH1, LITAF, LLGL2, LMCD1, LPGAT1, LRPPRC, LRRFIP1, LRRFIP2, LTAP1, LTBP1, LUC7L, LYPLA1, MACROD2, MAGT1, MAP3K2, MAP4K3, MAP7, MAPK10, MAPK8, MBTD1, MCU, MDM2, MEGF9, METTL15,
MGLL, MGST1, MIA2, MITF, MKLN1, MLPH, MORF4L1, MPV17, MRTFA, MSI2, MTA3, MTUS1, MUSK, MVP, MYCBP2, MYO10, MYO19, MYO1B, MYO1D, NBEA, NBEAL1, NCKAP5, NCOA1, NDUFAF6, NDUFS1,
NEB, NEDD4L, NETO2, NF1, NFAT5, NFATC2IP, NFE2L2, NFX1, NOP58, NPC1, NR2C2, NR4A1, NUAK2, NUCB1, NUMB, OPHN1, P3H2, P4HB, PAFAH1B1, PALLD, PANK2, PAPPA, PAQR5, PARD3, PARD3B,
PATJ, PCDH9, PCDHB16, PCMTD1, PDE10A, PDE3A, PDE4D, PDE8A, PDXDC1, PEAK1, PECR, PER2, PGK1, PHC3, PHF21A, PHLPP1, PICALM, PIGU, PIKFYVE, PKP4, PLA2G4A, PLAUR, PLEKHA5, PLPP1, PM20D1,
PMEPA1, POC1B, POU2F1, PPARG, PPFIA1, PPM1D, PPP4R3A, PRKCA, PRPF8, PSMD1, PSPC1, PTGR1, PTGS2, PTK2, PTP4A1, PTPRF, PTPRJ, PTPRK, PTPRM, R3HCC1L, RAB10, RAB1A, RAB6A, RALGAPA1, RASA2,
RASAL2, RBM39, RBM41, RBM6, RC3H1, REPS1, RFX2, RHEB, RHPN2, RIOK3, RMND5A, RNF13, RNF130, RNF19A, ROCK2, RPL13A, RPL18, RPL19, RPL28, RPL7, RPL8, RPS15, RPS4X, RUFY2, SCN9A,
SERPINB1, SETD5, SEZ6L2, SF3B2, SH3KBP1, SH3RF1, SHTN1, SIK3, SLC22A3, SLC23A1, SLC25A21, SLC35F3, SLC38A2, SLC45A4, SLC7A5, SLC7A6, SLTM, SMARCC1, SMG6, SMIM14, SMOC1, SND1, SNRNP70, SPAG9, SPATA6L,
SPIDR, SPOP, SPPL2A, SRGAP1, SRPK2, SRRM2, SRSF4, SSH2, ST3GAL2, ST6GAL2, STAT3, STK24, SUCLG2, SUCO, SUMF1, SVIL, SYNE2, TACC2, TANK, TAX1BP1, TBC1D5, TBC1D8, TBL1XR1, TCP11L1, TFPI,
TGFBR2, THRB, THSD7A, TLK1, TM4SF1, TM4SF20, TM4SF4, TMC5, TMEM117, TMEM165, TMEM41B, TMOD3, TNFAIP8, TNFRSF10B, TNPO1, TNRC6A, TNS3, TOB1, TOM1L2, TOP6BL, TPCN1, TPM4, TRAF3, TRPC4AP, TTC28,
TUT7, TXN2, TXNRD1, UBAP1, UBAP2, UBE2D2, UBE2G1, UBE2O, UBN1, UBXN4, UGDH, UPF3B, USP32, USP36, USP45, USP47, UTRN, VAC14, VAV3, VMP1, VPS13A, VPS41, VTI1A, VWA8, WAC,
WDFY3, WDR44, WDR70, WSB1, WWC1, WWOX, WWTR1, XPO1, YTHDF3, YWHAG, ZBTB20, ZBTB35, ZC3H7A, ZCCHC7, ZFAND6, ZNF146, ZNF148, ZNF292, ZNF33A, ZNF518A, ZNF609, ZNF638, ZNF652, ZSWIM6
